Gene set: CRCGN010_HEPG2_24H:A06
Species: Homo sapiens
Database: Harmonizome dataset Carcinogenome Chemical Perturbation Carcinogenicity Signatures
Description: DMSO perturbation at 24 h in HEPG2 (Carcinogenome)
Set type: small molecule perturbation
Association: gene-small molecule perturbation associations by differential expression of gene following small molecule perturbation
Measurement: gene expression by L1000 assay

Increased expression (29):
CARMIL1, P4HTM, SUV39H1, RPL39L, CIAO3, SRC, CBR3, ABHD4, CHN1, INPP4B, UBQLN2, MTERF3, SNAP25, MINDY1, ABCC5, ABHD6, PLS1, ZNF589, MEST, E2F2, MCOLN1, CNN3, IKZF1, PLSCR3, KLHL9,
GARRE1, EVL, BIRC2, TEX10

Decreased expression (28):
- LDHD (lactate dehydrogenase D)
- ADI1 (acireductone dioxygenase 1)
- OXA1L (OXA1L mitochondrial inner membrane insertase)
- DHRS7 (dehydrogenase/reductase 7)
- CD320 (CD320 molecule)
- NGRN (neugrin, neurite outgrowth associated)
- DERA (deoxyribose-phosphate aldolase)
- ITFG1 (integrin alpha FG-GAP repeat containing 1)
- RPIA (ribose 5-phosphate isomerase A)
- CCNB2 (cyclin B2)
- ST6GALNAC2 (ST6 N-acetylgalactosaminide alpha-2,6-sialyltransferase 2)
- TSEN2 (tRNA splicing endonuclease subunit 2)
- ARID5B (AT-rich interaction domain 5B)
- SMNDC1 (survival motor neuron domain containing 1)
- TLCD3A (TLC domain containing 3A)
- SLC35F2 (solute carrier family 35 member F2)
- C2CD2 (C2 calcium dependent domain containing 2)
- IER3 (immediate early response 3)
- RALA (RAS like proto-oncogene A)
- CASP7 (caspase 7)
- TLR4 (toll like receptor 4)
- RBM34 (RNA binding motif protein 34)
- LYPLA1 (lysophospholipase 1)
- SCAND1 (SCAN domain containing 1)
- DDIT4 (DNA damage inducible transcript 4)
- TACC2 (transforming acidic coiled-coil containing protein 2)
- GNAS (GNAS complex locus)
- FBXL12 (F-box and leucine rich repeat protein 12)
